# IKBIP

Organism: Homo sapiens
Source: CM4AI KOLF21J CRISPRi Gene Perturbation Atlas, Harmonizome

Up-regulated genes (212):
ABCC12, ABRA, ACOT4, ACTG1, ACTN1, ADAM2, ALDH3B2, APOA2, ATF3, ATF5, ATP11C, AUNIP, BBC3, BIRC3, BPIFC, C11orf87, C13orf46, C18orf32, C4orf54, C7orf57, CACNA2D3, CARD16, CASP3, CASQ2, CCL19,
CD6, CELA1, CEPT1, CFAP47, CFAP68, CHP1, CLEC20A, CLTA, COLEC10, CPA2, CSTL1, CXCL11, CXCR6, CYSLTR1, DDIT3, DDIT4, DDX5, DEFB109B, DUSP1, DYNAP, EFCAB9, EHF, EIF1, EIF2B2, EMG1,
EMP3, ESYT2, ETV3L, EVPL, FAM237A, FAM240A, FAM53C, FAM81B, FBXO47, FPR1, FUNDC2, FXR1, GALNT5, GFUS, GJB2, H4C15, HDGFL3, HHIPL2, HRK, HSD3B7, ICAM2, IKZF1, IL12RB1, IL33, INHA,
ISL2, JUN, JUND, KIAA1217, KRT14, LAMP5, LASP1, LCN1, LGALS12, LITAFD, LOC114841035, LYZL6, MEI1, MEIG1, MKNK1, MMP12, MPEG1, MRGPRX3, MYADML2, MYBPC3, MYLK2, NCKAP5, NDUFA5, NFYB, NIBAN1,
NIT2, NLRP9, NOX3, NPIPA8, NPPA, NR0B1, NR1I3, NUTM2B, OR10A3, OR13A1, OR1R1, OR2B2, OR51B5, OR51I1, OR51I2, OR6B1, ORM1, OXER1, PASD1, PCDHGB2, PDCD1LG2, PIK3R6, PLA2G4D, PLAAT4, PMM1,
PNOC, POGZ, POM121L2, PPM1G, PRDM1, PRM1, PRR27, PRSS51, PSG6, PTPRU, PVRIG, PXN, PYGM, RAB30, REXO5, RGSL1, RHAG, RHCG, RHEX, RIT2, RMDN1, RNASE9, RRAD, RS1, RTL9,
SAP18, SATL1, SAV1, SCGB3A1, SERINC4, SERPINA11, SESN2, SGCA, SHCBP1L, SIRPD, SKOR2, SLC1A7, SLC25A33, SLC25A52, SLC32A1, SLC45A2, SLC7A11, SLC9A7, SLN, SNX15, SOX18, SPDYE6, ST6GALNAC2, STRIP1, SUMO3,
SYNE3, SYNGR4, SYT15, TAF9B, TCF21, THEMIS, THOC5, THRB, THSD8, TIFAB, TLX3, TMEM275, TMEM35B, TMEM64, TNFSF8, TNIP3, TPRX1, TRAPPC3L, TRARG1, TRIM77, TRPM8, TSSC4, TTC39A, TTR, UGP2,
UGT2B7, UNC50, UNC93A, UPP1, UTS2R, VCAN, VMP1, WT1, ZC3H11D, ZNF366, ZNF491, ZSCAN5B
